Organism: Homo sapiens
Source: Harmonizome dataset CM4AI KOLF21J CRISPRi Gene Perturbation Atlas
Set type: gene perturbation
Association: gene-gene perturbation associations by differential expression of gene A following perturbation of gene B
Measurement: gene expression by RNA-seq

Increased expression (254):
GJA3 AADACL4 FOXR1 SIGLEC9 ASB12 SCNN1G TLX3 OPRL1 SSTR3 C19orf67 SLC39A5 SPDYE4 RAX SIX2 OR5P3 TMPRSS11A SLC6A18 CD5 RASL10A SLC6A4 IYD MS4A4E NANOS2 UNC45B ADGB
TDRD9 ABCA4 KIAA1755 SGCA PCDHGA11 NR2F2 GRM6 HIGD1C KRTAP13-4 ANKRD30A GPD1 LDHC HMX1 MS4A15 OR52B2 OCM2 OR7A17 RLN1 GAGE12J MISP BHMT2 CPLX3 HMX3 CACNG3 TPBGL
CIMIP2C PCARE CRACDL GUCY1A1 ALPG ANGPTL8 STING1 ELFN2 YIPF7 TBX10 F5 ATP5MGL MUCL3 LITAFD DAAM2-AS1 NOTCH2NLB LOC124906010 LOC122526780 H4C12 C20orf204 TMEM238L SMIM31 PEAK3 CSAG2 TOR1AIP2
TUBA4B DSG1 OR7C1 PCDHB11 IFIT2 DMP1 GGT5 REG4 ACTL8 HDC PTTG2 FCER2 CXCL16 ROPN1 NPIPB8 ZAR1L LRRC72 LRRC70 CELA2A PRR4 PIWIL1 MYOC OR2L2 OR2A5 WFDC8
DSC1 EVPLL ZNF132 TEX19 HRCT1 COL6A5 FSHR C8G ARL13A CLEC9A GAL3ST2 ORM2 SCNN1B PCDHGB2 HTR1B PGR ERMN IL40 BCO1 COX7B2 C2orf66 NPFFR1 PKDREJ CYP1A1 SLC6A13
CLRN1 CRYBB2 CDH10 THTPA FATE1 OTC PSKH2 STK10 RGS13 EMP1 CRHR1 HAMP SLC38A3 LHX5 ZMYND10 SLC17A3 GRAPL ADRA2A MAP1A TRPM1 NAT16 RHAG GPRC6A CYP3A43 CCDC175
NLRP1 IL17B SPINK6 MMP13 CHST5 SHBG AMDHD1 TGM7 APOL6 CLINT1 ESPNL PRSS57 SLFN12L HEMGN TMIGD3 TBC1D21 PSG8 TBC1D26 LPAR5 CARD9 MT1A FAIM2 SP100 C1orf105 LY6G6D
CTRB1 TAF10 NTSR1 SH2B1 PMEL ARHGAP23 BRME1 E2F7 QTMAN RAB6B TTPA SOX6 NLRP2 MSI2 ARHGEF2 TMCC2 MYH9 CCDC59 POU2F2 HNRNPK TMEM191C OIT3 ADRA1D FHOD3 SMUG1
SHC2 IDH2 DEUP1 SDR39U1 UNC13D TMEM230 ZNF780A RHOB LY6G5B TPM3 MB CD48 UTP20 HYCC1 BIN1 MMGT1 SPTBN1 FABP7 MRPL47 NUDCD2 TENT4A YIPF4 MYL7 PCDHB4 PLEKHD1
APOBEC3G CXCR4 SDS TRIM38 FBXL7 LRRC3 OAF SNX4 IRGQ EIF4A2 PPP1R1C MAF BACE2 TLE4 PARD3B NUP205 ALKBH5 STAT3 ZNF879 E2F1 CEP104 FKBP7 GPC3 RACGAP1 AMMECR1L
SH3BGRL2 CDK5RAP2 NOP56 DST

Decreased expression (111):
RPS21-DT, PSD4, ABO, DEF6, LIMA1, CRYAB, ARHGEF26, SLC35F5, GAD2, ISLR2, SPINT4, NLRP7, BCAS1, POU3F2, ACKR2, REP15, ITIH6, TMC3, FRK, MC1R, PCDHA6, TMEM229A, ENTHD1, FOXA2, ZNF396,
HPGD, GMFG, LCN10, TBPL2, LRRC36, TNN, S100A14, NOX3, BAHCC1, RSAD2, DND1, CCL27, NT5C1B, HSD17B13, BCL3, POLR2J3, SULT1C2, SIK1, DNAJC25, ZNF175, KIF2A, RNASEH2C, TAP1, TPGS1, TSLIG2,
LRRC8A, PYCARD, FOXN3, TRIM72, PROKR1, KBTBD12, DISP2, NPB, PGM2L1, JTB, ZNF571, NEB, LRCH3, RUSC1, SLC25A46, AKAP10, GOLPH3, GALNT18, HS1BP3, PNMA6A, TOMM7, YPEL3, PPP2CA, PTCH1, ABCC8,
CD24, GZF1, ZCCHC17, PRDX1, GALNS, CACNA1F, CNR2, ZNF410, ITLN2, PWWP3A, NDUFB5, ATOSA, ETF1, CIPC, RGS2, FBXO9, CACNA1D, IRAK3, SSC4D, NUP133, NEURL2, DYNLT3, REXO5, JUN, DYNLRB1,
ZNF76, THAP12, COG6, TRAPPC9, UBN1, UTP15, TMEM38A, SHROOM1, PRMT1, BAD, TPRA1

Set: POLR2J2
polymerase (RNA) II (DNA directed) polypeptide J2. This gene is a member of the RNA polymerase II subunit 11 gene family, which includes three genes in a cluster on chromosome 7q22.1 and a pseudogene on chromosome 7p13. The founding member of this family, DNA directed RNA polymerase II polypeptide J, has been shown to encode a subunit of RNA polymerase II, the polymerase responsible for synthesizing messenger RNA in eukaryotes. This locus produces multiple, alternatively spliced transcripts that potentially express isoforms with distinct C-termini compared to DNA directed RNA polymerase II polypeptide J. Most or all variants are spliced to include additional non-coding exons at the 3' end which makes them candidates for nonsense-mediated decay (NMD). Consequently, it is not known if this locus expresses a protein or proteins in vivo. [provided by RefSeq, Jul 2008] (NCBI Entrez Gene Database, 246721)
